Interferon beta-1a DB00060 human GSE26104 sample 3188
Homo sapiens, Enrichr library Drug Perturbations from GEO

Study: GSE26104
Set type: genes differentially expressed after treatment with a drug or compound
Resource: http://www.ncbi.nlm.nih.gov/geo/

Up-regulated or higher (365):
PLAC8, FBXW10, JCHAIN, OASL, LOC286087, HSH2D, PARP14, PTX3, TPX2, LINC00537, LOC729839, ERV3-2, SLC31A2, ADA, ITGA4, NUSAP1, UBE2C, CCL7, DDB2, P2RY2, USP18, MT2A, LAP3, APOBEC3A, LAIR1,
MIR124-1HG, EGR2, STAT2, PCNA, GCNT1, OVAAL, NCOA7, MLC1, LOC158402, GMPR, SETBP1, ZCCHC2, TCF7L2, UHRF1, KNSTRN, RAD51AP1, NT5C3A, KIR3DL1, CD38, MGLL, MZB1, EZH2, FPR2, MX1, BATF2,
TRMT1L, HPSE, SERPINB9, IGLV1-36, DUSP1, DRAP1, ENPP2, INSIG1, MARCKS, CASP5, TMEM51, GPD2, CDK1, GIMAP4, CALHM6, KCTD14, MS4A14, FKBP9, FKBP5, SCO2, NAT1, APOBEC3B, CMKLR1, MOV10, SP110,
NEXN, BLVRA, TAP1, NVL, PNPT1, FMNL2, TNFSF10, SAMD9L, C2, IFI44, ICAM2, SASH1, PARP12, IFI6, FAM225A, CDKN1A, IFIT1, H2BC21, MS4A4A, LAMP3, PCLAF, LOC200772, FBXO8, AIM2, DDX60,
ST3GAL5, IGSF21, USP30-AS1, C1QB, SIPA1L2, DNAJA1, STAT1, CTSV, UBE2S, GLB1L, ZNG1F, TMEM268, PPM1K, SERPING1, ADAR, MTSS1, ACP2, MRPL42, IRF9, BATF3, CCL8, OAS3, ANKRD22, AEN, JAK2,
GPR18, CRNKL1, RRM2, IL21R, CCDC146, HYPK, LEO1, P2RY6, DHX58, SLAMF7, APOBEC3G, SAMD4A, MYO1E, IFI27, DLGAP5, PTP4A3, CLIC2, CCL3, CBR1, TRIM38, ZBTB21, GBP4, TRIM6-TRIM34, EPHB2, C1QC,
SLC25A12, KLHDC7B, SLC6A12, IFIT2, PSME2, SCARB2, LGALS3BP, UBE2L6, GTF2E1, IGKV4-1, FCGR1CP, ZNF684, WARS1, FCGR3B, TDRD7, PALM2AKAP2, IFITM2, LY6E, HERC5, MTHFD2, MPV17L2, HES4, MYOF, IFITM1, GAPT,
PLEKHG6, CYP51A1, LILRB1, GBP1, CKB, CYRIA, CXCL10, CDC42EP2, MS4A7, LOC100130219, NMI, HOXA1, RIGI, FCGR3A, P2RY12, PLSCR1, FNIP2, RMI1, GZMB, DUSP5, KDM1B, HLA-DRB3, ABI3, TRIM21, TCN2,
IFI35, TYMS, TMT1B, MT1HL1, LGALS9, VRK2, SIGLEC12, CCDC86, GBP5, MX2, IFI44L, ZWINT, FPR3, PDHX, SAMD9, HESX1, GBP1P1, DNAJB4, JUP, EPS8, BST2, OAS1, TLR7, DTL, IFIH1,
LOC729810, GCH1, DDX60L, NLRC4, CCR5, SFMBT2, CMTR1, TNFRSF17, H2AC19, SSB, SLC25A19, CARD6, SLFN5, NID1, ISG15, LOC101927027, FCGR1BP, KLHDC8B, THBD, NOC3L, STARD4, CASP7, C3AR1, FEN1, RSAD2,
MSR1, CKS2, PRF1, ZW10, RBBP8, CLEC4F, FFAR2, IFIT5, KIR2DL5A, LAIR2, GPR82, C1QA, HEG1, MT1H, UTRN, MIX23, PTGS2, IFITM3, XAF1, RYBP, RIN2, SPON2, RHOB, RAB8A, MERTK,
TMEM255A, CDKN1C, FBXO6, H1-2, BORA, NAGK, IFI16, RTP4, GPR20, ATF3, IGLV2-23, NQO2, CCR1, EIF2AK2, RNF213, CTSL, ISG20, GPBAR1, CAVIN3, ZNF702P, AKR1C3, TTC7B, PSMB9, LILRA3, KIR3DL3,
RRAS, KIAA1958, CTSLP8, GIMAP8, KIR2DS2, OAS2, DISC1, EPSTI1, PARP9, KIF15, GNGT2, MFAP1, IL12RB2, FASLG, CMPK2, MRPL27, ADM, GCNA, STAP1, IRF7, SIGLEC1, CCRL2, APOL6, TYMP, DTX3L,
FANCL, CXCL11, DHCR24, HERC6, APOL3, SH2B2, PRAMEF10, NTHL1, HSPA1B, ETV7, PDGFRB, TMTC1, ZBP1, ITGAL, SQLE, LOC100506325, LOC285178, TOR1B, ZNFX1, CCL2, OTOF, TCL1A, BLM, MAIP1, RGL1,
BUB1B, CHMP5, NDN, LOC284837, SPATS2L, SERF2, HSPH1, IFIT3, PIK3AP1, PLAGL2, KMO, TRIM22, H1-0, NAMPT, KNTC1

Down-regulated or lower (234):
A1BG, A2M-AS1, ABCB1, ABCG1, ABTB3, ACP5, ACRBP, ACYP2, ADAMTS5, ADGRE3, AGPAT4, AHRR, AKAP19, ALDH1A1, ALOX12, AMN1, AQP3, ARIH2OS, ASGR1, BEX2, BEX3, BEX5, BRI3BP, C12orf57, C19orf33,
CACNA2D2, CAND2, CAVIN2, CD1C, CD28, CD3E, CDKN1B, CDR2, CFL2, CLEC1B, CLEC3B, CLU, CMTM2, CMTM5, CPAMD8, CPNE2, CRIP1, CRIP2, CRTAP, CXCL5, CXCL8, CYBRD1, CYP1B1, CYP27A1, DANCR,
DDX11L2, DEFA3, EEF1AKMT3, EEF1B2, EEF2, EIF2D, EIF3L, EIF4B, ELOVL7, EMC3-AS1, F13A1, FAM228B, FBL, FCER1A, FLJ32255, FOLR3, GABARAPL1, GADD45A, GGTA1P, GNAZ, GNG11, GP1BA, GPM6A, GPR160, GPR183,
GPR34, GPX3, GZMK, HCG11, HLX, HTRA1, ID1, ID3, IL18, IL18R1, IL1R2, IL7R, ILF3-DT, INPP4B, ITGA2B, ITGAE, ITM2A, JAKMIP1, KLHDC2, KLHL36, KLRB1, KRT10, KRT23, LAMA5, LAX1,
LGALSL, LINC01003, LINC01094, LOC100128737, LOC100129550, LOC100270804, LOC100287628, LOC100289049, LOC100505759, LOC100506761, LOC100506922, LOC100506948, LOC100507039, LOC100507397, LOC100507448, LOC100510224, LOC100510495, LOC101928307, LOC285835, LOC439911, LOC642361, LOC728613, LPL, LY6G5C, MCEMP1,
MGAM, MGAT4A, MMD, MPP7, MPZL2, MRC1, MYL9, NAP1L2, NAP1L3, NELL2, NOG, NR3C2, NRGN, NSG1, NT5DC1, NUAK2, PABPC4, PADI4, PALLD, PAM, PCSK5, PCYOX1, PDIK1L, PDLIM1, PECR,
PF4, PF4V1, PFN2, PGA4, PGM1, PHYH, PITPNA-AS1, PMAIP1, POMZP3, PPBP, PPP1R14A, PRKAG2-AS1, PRKAR2B, PROK2, PROS1, PRXL2B, PTRHD1, QARS, QPCT, RAB4A, RCAN3, RFLNB, RHOBTB1, RLN2, RNASE4,
RPH3A, RPL10L, RPL15, RPS10, RPS23, RPS4XP6, S100A12, SELENOM, SEPTIN5, SH3BGRL2, SIGLEC17P, SLC26A11, SLC39A4, SLC44A1, SLC46A2, SMIM3, SNHG9, SORL1, SPARC, SPHAR, SPOCK2, SPR, ST20-AS1, ST6GALNAC3, STEAP4,
SVIP, TAFA1, TAGLN2, TC2N, TCEAL3, TDRD9, TGFB1I1, THBS1, TMEM91, TNFSF4, TOMM20, TPPP3, TRAV12-2, TRBC2, TRBV27, TREM1, TREML1, TRIM58, TUBB1, TUBB6, USE1, VMO1, VPS51, VSIG4, WLS,
ZBED10P, ZFAND1, ZFP3, ZNF14, ZNF256, ZNF329, ZNF395, ZNF569, ZNF768
